Organism: Homo sapiens
Source: Harmonizome dataset NIBR DRUG-seq U2OS MoA Box Gene Expression Profiles
Set type: drug perturbation
Association: gene-drug perturbation associations by differential expression of gene following drug perturbation
Measurement: gene expression by RNA-seq

Increased expression (16):
- LGALS3BP (galectin 3 binding protein)
- ISG15 (ISG15 ubiquitin like modifier)
- PIH1D1 (PIH1 domain containing 1)
- RPS15A (ribosomal protein S15a)
- IFITM3 (interferon induced transmembrane protein 3)
- DNAI1 (dynein axonemal intermediate chain 1)
- NDUFA11 (NADH:ubiquinone oxidoreductase subunit A11)
- SSR4 (signal sequence receptor subunit 4)
- PSMB3 (proteasome 20S subunit beta 3)
- CHRNB2 (cholinergic receptor nicotinic beta 2 subunit)
- TIMP1 (TIMP metallopeptidase inhibitor 1)
- COX8A (cytochrome c oxidase subunit 8A)
- CDC20 (cell division cycle 20)
- MYL6 (myosin light chain 6)
- NDUFS7 (NADH:ubiquinone oxidoreductase core subunit S7)
- NDUFS8 (NADH:ubiquinone oxidoreductase core subunit S8)

Decreased expression (42):
- FEN1 (flap structure-specific endonuclease 1)
- QKI (QKI, KH domain containing RNA binding)
- DHRS2 (dehydrogenase/reductase 2)
- CKAP2 (cytoskeleton associated protein 2)
- RAB11FIP5 (RAB11 family interacting protein 5)
- CDKN1B (cyclin dependent kinase inhibitor 1B)
- AVPI1 (arginine vasopressin induced 1)
- RAPGEF2 (Rap guanine nucleotide exchange factor 2)
- COPB1 (coat protein complex I subunit beta 1)
- ESCO2 (establishment of sister chromatid cohesion N-acetyltransferase 2)
- RBBP6 (RB binding protein 6, ubiquitin ligase)
- PPP2CA (protein phosphatase 2 catalytic subunit alpha)
- LGMN (legumain)
- HNRNPA2B1 (heterogeneous nuclear ribonucleoprotein A2/B1)
- THUMPD3 (THUMP domain 3 tRNA guanosine methyltransferase)
- COPS7B (COP9 signalosome subunit 7B)
- KLHL2 (kelch like family member 2)
- CLPTM1L (CLPTM1 like)
- TMEM203 (transmembrane protein 203)
- MTPN (myotrophin)
- PFKFB2 (6-phosphofructo-2-kinase/fructose-2,6-biphosphatase 2)
- DHX40 (DEAH-box helicase 40)
- LMAN2L (lectin, mannose binding 2 like)
- RHOBTB3 (Rho related BTB domain containing 3)
- BNIP3L (BCL2 interacting protein 3 like)
- NQO2 (N-ribosyldihydronicotinamide:quinone dehydrogenase 2)
- SERF1A (small EDRK-rich factor 1A)
- SRSF6 (serine and arginine rich splicing factor 6)
- EIF2S2 (eukaryotic translation initiation factor 2 subunit beta)
- PEPD (peptidase D)
- GRSF1 (G-rich RNA sequence binding factor 1)
- PGM1 (phosphoglucomutase 1)
- SNX7 (sorting nexin 7)
- NDC80 (NDC80 kinetochore complex component)
- PALLD (palladin, cytoskeletal associated protein)
- MASTL (microtubule associated serine/threonine kinase like)
- PPP1CC (protein phosphatase 1 catalytic subunit gamma)
- HDAC1 (histone deacetylase 1)
- DGAT2 (diacylglycerol O-acyltransferase 2)
- ASCC1 (activating signal cointegrator 1 complex subunit 1)
- KRIT1 (KRIT1 ankyrin repeat containing)
- NUMB (NUMB endocytic adaptor protein)

Gene set: BC-84-BQ58_1uM
Dose=1uM, N(6)-cyclohexyl-2-O-methyladenosine, Adenosine A1 Agonists;ADORA1 agonist targeting ADORA1 (Novartis, 164305)
Link: https://pubchem.ncbi.nlm.nih.gov/compound/164305
